SA-1920756
Homo sapiens, Enrichr library LINCS L1000 Chem Pert Consensus Sigs

Set type: genes differentially expressed after treatment with a drug or compound
Resource: https://maayanlab.cloud/sigcom-lincs/#/Download

Up-regulated or higher (246):
ANXA3, ZBTB16, SERPINA3, CEACAM8, NCOR2, ADAM23, EPS8, MT1E, CASC3, SERPINA5, CDH2, GNAS, HIRA, TGFBI, DNMT1, TNNT1, EFNB3, CADM1, CD44, NT5DC3, HOMER2, FILIP1L, LMO3, SLC6A14, RAMP1,
MYH11, ABCA3, ETV5, MAN2B1, NAV2, MSLN, QPRT, OPN3, ALOX15B, CD9, SLC1A1, KIT, ABCA1, STXBP6, IL33, IRAK1, MLPH, DIO2, FXYD1, NFATC3, AMDHD2, TKT, FUCA1, NMU, VLDLR,
RNASET2, ARMC9, DEFA4, MAST2, MT1M, WIF1, ATP2B4, SLC24A3, NPRL2, GPC3, LPXN, PTP4A3, PDE8B, FAXDC2, ELOVL5, PRAME, MLEC, LEFTY1, CYFIP2, FOXA2, THOC5, CX3CL1, DLC1, LCMT1, MT3,
SYBU, PATZ1, CMTM6, SORBS1, NME4, NCAM1, UQCR10, KCNK3, TFRC, CHN2, TFPI2, KIAA0753, KLK2, COG2, PAEP, SERPINF1, GPNMB, TMOD1, COL6A3, PCP4, DLK1, GREB1, C3, MPPED2, GDF15,
SNAP29, HSPB7, NRCAM, SFTPD, MRTFB, DMD, WFDC2, ZBTB18, SV2A, TNNC1, NFIL3, SLC7A1, RGCC, PLEKHA5, CNN1, P3H2, CSNK2A2, MMP7, CSRP1, ALOX5, MGLL, SYT17, KLK3, CBS, BCHE,
PI4KA, BPI, CTSH, FHL1, PUDP, IL27RA, PLCB1, EGR3, PPM1H, NKX2-1, SFTPC, OXTR, ATP6V0E2, DMBT1, ALOX5AP, RHOBTB3, CACNA1D, NSG2, SLN, MT1F, RUBCNL, EFR3A, DNALI1, CTSL, CST3,
GSTM3, RTN2, WNT5A, SETD5, GRIA2, FGG, SPOCK1, MAOA, KIF5B, SPINK4, F3, CD83, GPM6A, CELSR2, SLC34A2, HBB, CDKN2A, LEF1, HCFC1R1, SFTPB, DAAM1, TIMP4, TSPAN7, ADGRL3, DNAAF1,
TATDN2, LGR5, HP, STC2, LARGE1, GRIA1, LAMC2, ATP2A1, SLC2A10, SMYD3, EXOSC4, MYBPC1, ENO2, GAD1, ASRGL1, PDE9A, PLEKHB1, SAMD4A, ZMAT3, DLX5, PLLP, MID1IP1, WFDC1, TACSTD2, ACTG2,
ASCL1, MITF, IPO13, SCN3A, CAMK2B, MREG, NEDD9, KCND3, EYA2, C7, MICAL1, SERPINB2, AQP4, HSPB8, ALDH1A2, TKTL1, SERPINA1, ZNF277, CFI, EPHB2, DES, EMP2, CCL20, TPPP3, SLC25A13,
IFI27, AGT, COMT, KCNF1, USP13, CD69, SCGB2A2, GFAP, NPAS3, CHI3L2, BMP7, SCD, SFTPA2, NR1H2, TPST2, KRT19, CETN2, AOC1, SOX17, LRIG1, HS3ST3A1

Down-regulated or lower (248):
STAT4, BEX3, ZNF587, TMEM140, CASP1, ZNF329, PLSCR3, CFD, KRT14, SLC39A6, SAMD9, EIF4G1, PTBP3, ZNF43, DPYD, PSAT1, TSPAN6, SERPINB9, THBD, ID1, AKR1C3, FLI1, VIM, NDN, IRX5,
CHEK1, ACTB, GTF2I, EAF2, ANKHD1, RCAN2, NPR3, IRF1, EPHA3, MCM2, HTATIP2, OLFML2A, TAX1BP3, TANK, KRT17, TCF7L2, ADIRF, MCTP2, CD8A, HSD17B2, XPO7, GATM, ANKMY2, KYNU, TBC1D9,
HMGCS2, TPM2, CASP10, KLF2, GIMAP5, PJA2, ZNF551, MARCKS, SGPP1, NID2, CD40, SERPINB1, OASL, IFI44, CCN2, ZNF91, TMOD3, KCNJ2, ZNF586, CLEC3B, CYCS, TOX3, IFNGR1, COMP, IFIT2,
RAB8A, SERPINI1, CHMP1B, HSD11B1, SERPINB4, DSE, CXCL10, CXCL11, FSCN1, HOXB2, CLU, LAPTM4B, TNFRSF17, IL2RB, HOXA5, ZNF264, CDC20, GLUD2, ADA2, BSG, SST, PERP, ENPP1, STX1A, IFIT3,
ALDOA, HOXC6, GCH1, ZNF544, EIF5A, MAP7, CRABP2, MFAP2, PELI1, SLC38A1, PLS3, IFIT1, TUBB2A, PRKACB, TNFAIP6, GLUD1, ACAA2, FGFR3, ZNF117, GZMH, TPD52, OGA, HOXC10, SNAI2, DSP,
MXRA5, GIMAP4, REEP5, TXNIP, PDGFD, MYCL, TAF9B, PEX3, ITK, KRT7, SLC75A1, OGT, PIM1, CYP1B1, CTSS, MAN1A1, IRF4, ADD3, NLRP2, DHRS2, EREG, KLHL21, POU2AF1, UPP1, ZSCAN18,
CXCL13, MZB1, PSCA, ALDOB, DAZAP2, CRIP1, CLCA4, TWIST1, HMGN5, SKAP2, TSPAN8, KRT16, BMP6, TRIM29, GZMK, RRAS2, RASGRP3, RECK, MANEA, PLAAT4, SERPING1, TPK1, PBX1, GAL, NTS,
CFH, BLNK, IL15, AHNAK, PLAGL1, SLC20A1, GBP1, PDCD4, LXN, NELL2, FRZB, KLRD1, PLVAP, AIM2, FKBP11, ISG20, MGAM, SDC1, SERPINB5, CXCL9, PCK1, LY75, RIOK3, SPART, GZMA,
CXCL5, PRNP, IL15RA, CTNND1, CCL8, MDFIC, CXCL6, GAS1, CXCL12, TLR4, CCR2, BICC1, CLIC4, SLK, S100A7, SOWAHC, HACD3, TOB1, DDX3X, ME1, PLCG2, VPS4B, MCOLN1, ZMYND8, PLBD1,
ZNF331, CYP26B1, IGFBP6, TSPO, BGN, IDE, AKR1C1, SLAMF7, ZWILCH, FAM13A, ITGBL1, ANXA10, ADM, BPGM, S100A12, CA2, HSPA4L, AKR1B10, SERPINB3, LRRC15, SLC7A7, PDE4D, EFHD1
